# fusaric acid-4105

Organism: Homo sapiens
Source: Harmonizome dataset CMAP Signatures of Differentially Expressed Genes for Small Molecules
Set type: small molecule perturbation
Association: gene-small molecule associations by differential expression of gene following small molecule perturbation
Measurement: gene expression by microarray

Increased expression (100):
ITPR2, CCL5, GSPT1, GREB1L, GNAT2, GIMAP6, SLC23A2, SLC52A1, HCN2, MX1, CD1E, FABP7, TSPAN32, GPR143, DCTN2, IL2, PLEKHS1, ALOX5, LCOR, TMPRSS15, NTN1, OR52A1, ACYP1, HFE, ADAM22,
LRRC37BP1, NUP88, UBXN1, ATXN8OS, SUGP1, CRY2, KMT2A, CHRNA6, TBC1D2, FLOT1, ATP10B, DOCK10, MATN1, SERPINF1, MTSS2, PTGER4, SSPN, ITPR1, GPRIN2, MEG3, SLC16A4, CLCA2, RUNX1, ICA1, MEFV,
DCN, CDK3, SIX1, CACNA2D1, CEMP1, IL11, CHI3L1, PACC1, BIRC3, ELL2, LAMC2, KIAA0319L, EFNA5, RGS3, PITX1, ZNF493, EFNB3, PLD2, ING2, MYBPC3, LPCAT4, TEX14, PMS2P3, ENPP2, EDNRB,
CCL27, GLRB, KMO, DYM, MINK1, ACP3, LIMCH1, ADAM20, FST, GSK3A, KRT23, CD58, CHRNB2, CLUL1, HLCS, BMP1, SLC17A7, KCNN1, ELAVL3, FUT3, EPN1, FASTKD4, TMOD1, NCOR2, ZBTB7A

Decreased expression (99):
PIP5K1A IPO8 KLF3 SP1 ABI3BP FKBP5 IFT88 TMX2 LOC730101 CFAP69 GPATCH2L TAOK1 PIH1D1 MCOLN3 S100A4 DHX57 SND1-IT1 RPL13P5 THYN1 MFSD11 CLDND1 OSGIN1 POPDC3 ROM1 H1-4
GADD45G ACVR2B CD3D NABP2 SLC35C1 CCNO TRAF2 RHOC PDE8B DGAT1 OR7E47P ST3GAL5 BPHL EHMT1 INCENP ARAF PTPA ZMAT5 SAV1 VWA1 CES3 CHML LY6E SSNA1 LRFN3
STAG3L4 ABCC2 XDH RNF19A PLPPR1 USB1 LSM14B HDAC11 EPHX2 KCNS1 REEP4 TCTN2 OPRPN LYRM2 ANXA2P3 BCL7B CLCN5 BMP4 OR1D2 MXD3 CCNT1 GTF2A1 RPAP2 DYSF DNAJA4
BTF3P12 C11orf68 UBXN6 HMOX1 DSCAM ZNF573 VIM CYB5R1 PCDHGB5 SAMD9 MAP3K2 GBP2 POLL CNR2 BRINP2 CORO1A NRSN2 STON1 UPK3B ACSL4 FBXL7 SLC25A40 NKRF MDM4
